Organism: Homo sapiens
Source: Enrichr library LINCS L1000 Chem Pert
Set type: genes differentially expressed after treatment with a drug or compound
Resource: https://clue.io/

Up-regulated or higher (84):
TSPAN13 SPRR1B S100A7 KDM7A ABCG1 DAPK1 ALCAM PEBP1 AUTS2 IGSF3 KRT6B SART3 SLC11A2 SPRR1A CLU KRT14 MAGEA3 PHGDH FSCN1 DDIT4 PCP4 TACC1 SFN SLC26A2 PSAT1
GPNMB AURKA SLPI ENPP2 GNB5 CD14 ST3GAL5 FN1 NRN1 MGST3 DUSP4 LMO3 SELENOP TENT5A IL1R2 SQOR TOB1 SDC2 SEC62 CXADR CALD1 MAGEA6 GARS1 GLRX CAV1
STMN1 HSD17B11 TGFBI CD9 PRG2 KPNA2 CTSL CCNB2 SLC7A5 PRNP SCARB2 DIAPH1 U2AF1 MARS1 A2M SERINC5 HSP90B1 FGF9 SYNE3 SPARC PLK1 KRT5 ASAH1 SOD1 RGS1
MAFB APOD TSPAN7 DPYSL2 NDRG1 LTBP1 NRIP3 ZBTB18 TXNIP

Down-regulated or lower (103):
AMIGO2, SULT1C2, POLD4, NR2F1, ORMDL2, OXA1L, DCN, SLC2A4RG, DESI1, SUPV3L1, SNCA, EIF5A, DPYSL3, ZDHHC6, MEA1, FIS1, PLGRKT, ZFP36, BAX, TRIP6, THTPA, TP53I3, GDF15, EDNRA, COPS7A,
DDB2, LOXL2, MAOB, TRIM22, SPAG4, SCD, PSMB10, TRIB2, NIPSNAP1, ACADVL, TMEM176B, HOXA5, FADS1, LRP10, LOXL1, CTNNAL1, TSPAN8, UBE2A, HLA-DQA1, ASCC3, AKR7A2, PTGS2, PLN, GALE, NID2,
PALLD, MTHFD1, ADIRF, KRT19, FGF2, TGM2, TMEM176A, MAPK13, CEBPA, SLC25A11, MRPS16, NQO1, ITGAM, RXYLT1, DNPH1, ARFIP2, COQ9, GREM1, ATP6V1D, SLC25A1, IMPDH2, UCHL1, TNFRSF21, GATM, HSD11B1,
MRPL3, CXCL12, CCN1, CLGN, TMEM223, BHLHE41, CD38, TNFRSF11B, SLC2A10, TFPI2, BEX3, TUG1, KHNYN, UCP2, EMG1, TAF10, PABPN1, MRPL12, TIPARP, COA3, CCNE2, SUCLG2, ALDH3A1, VCAM1, TCIM,
TMEM100, EIF5, TRIM16

Set: LJP006 HT29 24H-linifanib-10
